Compound: etofenamate
Species: Homo sapiens
Database: DSigDB
Evidence: expression signature from Connectivity Map microarrays

Down in HL60 cells (3):
CCL2 PTGS2 HCAR3

Up in HL60 cells (4):
- FKBP5 (FKBP prolyl isomerase 5)
- ABCG1 (ATP binding cassette subfamily G member 1)
- ABCA1 (ATP binding cassette subfamily A member 1)
- ADORA3 (adenosine A3 receptor)

Up in MCF7 cells (2):
ATF3, EGR1

Down in PC3 cells (6):
- APP (amyloid beta precursor protein)
- EEF1E1 (eukaryotic translation elongation factor 1 epsilon 1)
- CYP1B1 (cytochrome P450 family 1 subfamily B member 1)
- ID2B (inhibitor of DNA binding 2B (pseudogene))
- ID2 (inhibitor of DNA binding 2)
- CCN1 (cellular communication network factor 1)

Up in PC3 cells (2):
ABCA1, STC1
